CPC006 HT29 6H-imodium-10.0
Homo sapiens, Enrichr library LINCS L1000 Chem Pert

Set type: genes differentially expressed after treatment with a drug or compound
Resource: https://clue.io/

Up-regulated or higher (25):
CCDC144A, PLS1, SOX11, STX1A, ADCY9, CRISP1, DNAI2, CLTA, CFAP45, MNAT1, CLCNKB, FRMPD1, CCHCR1, ATP6V0C, CPS1, RAB11FIP2, EYA2, CIZ1, ATP9A, DNTTIP2, ENPP1, CLPX, CDC14B, ABL1, NOTCH1

Down-regulated or lower (9):
- PPP2R5D (protein phosphatase 2 regulatory subunit B'delta)
- ADCK2 (aarF domain containing kinase 2)
- HSPG2 (heparan sulfate proteoglycan 2)
- PRPF18 (pre-mRNA processing factor 18)
- DKFZP434A062 (uncharacterized LOC26102)
- ARHGDIA (Rho GDP dissociation inhibitor alpha)
- FOXM1 (forkhead box M1)
- AURKA (aurora kinase A)
- HTR3A (5-hydroxytryptamine receptor 3A)
